# ML264_NCI-H2122

Organism: Homo sapiens
Source: Harmonizome dataset Tahoe Therapeutics Tahoe 100M Perturbation Atlas
Set type: drug perturbation
Association: gene-drug perturbation associations by differential expression of gene following drug perturbation
Measurement: gene expression by RNA-seq

ML264 perturbation in NCI-H2122 cell line (Tahoe Therapeutics)

Increased expression (100):
- BACE2 (beta-secretase 2)
- IGF1R (insulin like growth factor 1 receptor)
- RAD51B (RAD51 paralog B)
- TENM3 (teneurin transmembrane protein 3)
- SAMD4A (sterile alpha motif domain containing 4A)
- ERO1A (endoplasmic reticulum oxidoreductase 1 alpha)
- NR3C1 (nuclear receptor subfamily 3 group C member 1)
- ITGA2 (integrin subunit alpha 2)
- MTUS1 (microtubule associated scaffold protein 1)
- PDE4D (phosphodiesterase 4D)
- HIVEP2 (HIVEP zinc finger 2)
- PDE8A (phosphodiesterase 8A)
- PLAUR (plasminogen activator, urokinase receptor)
- SMOC1 (SPARC related modular calcium binding 1)
- ATOSA (atos homolog A)
- DSCAM (DS cell adhesion molecule)
- MGAT5 (alpha-1,6-mannosylglycoprotein 6-beta-N-acetylglucosaminyltransferase)
- GRB10 (growth factor receptor bound protein 10)
- TBC1D5 (TBC1 domain family member 5)
- CEACAM6 (CEA cell adhesion molecule 6)
- ANTXR2 (ANTXR cell adhesion molecule 2)
- SLC5A3 (solute carrier family 5 member 3)
- ERBB4 (erb-b2 receptor tyrosine kinase 4)
- ATP2C2 (ATPase secretory pathway Ca2+ transporting 2)
- ZSWIM6 (zinc finger SWIM-type containing 6)
- DSG2 (desmoglein 2)
- ANO6 (anoctamin 6)
- MTAP (methylthioadenosine phosphorylase)
- PPP2R2C (protein phosphatase 2 regulatory subunit Bgamma)
- TXNIP (thioredoxin interacting protein)
- CDK13 (cyclin dependent kinase 13)
- ABHD17C (abhydrolase domain containing 17C, depalmitoylase)
- PGK1 (phosphoglycerate kinase 1)
- CMIP (c-Maf inducing protein)
- MXD1 (MAX dimerization protein 1)
- CELF2 (CUGBP Elav-like family member 2)
- BCAS3 (BCAS3 microtubule associated cell migration factor)
- IRF6 (interferon regulatory factor 6)
- RUNX1 (RUNX family transcription factor 1)
- TBL1XR1 (TBL1X/Y related 1)
- NUFIP2 (nuclear FMR1 interacting protein 2)
- MYO1E (myosin IE)
- ARRDC3 (arrestin domain containing 3)
- TMCC3 (transmembrane and coiled-coil domain family 3)
- CEACAM5 (CEA cell adhesion molecule 5)
- MIMS1 (mitochondrial inner membrane structural 1)
- P4HA1 (prolyl 4-hydroxylase subunit alpha 1)
- BAZ1A (bromodomain adjacent to zinc finger domain 1A)
- TUSC3 (tumor suppressor candidate 3)
- DSPP (dentin sialophosphoprotein)
- DENND1A (DENN domain containing 1A)
- OGA (O-GlcNAcase)
- CERT1 (ceramide transporter 1)
- CREBRF (CREB3 regulatory factor)
- PUM2 (pumilio RNA binding family member 2)
- DUSP10 (dual specificity phosphatase 10)
- FNDC3A (fibronectin type III domain containing 3A)
- TUT4 (terminal uridylyl transferase 4)
- CDK14 (cyclin dependent kinase 14)
- FOXO3 (forkhead box O3)
- ARHGAP5 (Rho GTPase activating protein 5)
- RYBP (RING1 and YY1 binding protein)
- DDX60 (DExD/H-box helicase 60)
- ITPKC (inositol-trisphosphate 3-kinase C)
- PRKG1 (protein kinase cGMP-dependent 1)
- TPRG1 (tumor protein p63 regulated 1)
- NKD1 (NKD inhibitor of Wnt signaling pathway 1)
- NEBL (nebulette)
- LOC112694756 (uncharaterized LOC112694756)
- CDK19 (cyclin dependent kinase 19)
- HIF1A (hypoxia inducible factor 1 subunit alpha)
- MACF1 (microtubule actin crosslinking factor 1)
- ACTR3 (actin related protein 3)
- BPTF (bromodomain PHD finger transcription factor)
- AP3B1 (adaptor related protein complex 3 subunit beta 1)
- PDLIM5 (PDZ and LIM domain 5)
- CDYL (chromodomain Y like)
- FAT1 (FAT atypical cadherin 1)
- MAML3 (mastermind like transcriptional coactivator 3)
- PCGF5 (polycomb group ring finger 5)
- MYL6 (myosin light chain 6)
- PLS3 (plastin 3)
- AP1G1 (adaptor related protein complex 1 subunit gamma 1)
- STOX2 (storkhead box 2)
- NCKAP1 (NCK associated protein 1)
- ELOF1 (elongation factor 1)
- CRIM1 (cysteine rich transmembrane BMP regulator 1)
- RAPGEF2 (Rap guanine nucleotide exchange factor 2)
- OASL (2'-5'-oligoadenylate synthetase like)
- CALM2 (calmodulin 2)
- QTMAN (queuosine-tRNA mannosyltransferase)
- FBXL17 (F-box and leucine rich repeat protein 17)
- HSP90AA1 (heat shock protein 90 alpha family class A member 1)
- SND1 (staphylococcal nuclease and tudor domain containing 1)
- ETS2 (ETS proto-oncogene 2, transcription factor)
- PPP3CA (protein phosphatase 3 catalytic subunit alpha)
- CUL4A (cullin 4A)
- EPS8 (EGFR pathway substrate 8, signaling adaptor)
- MAGI3 (membrane associated guanylate kinase, WW and PDZ domain containing 3)
- CALR (calreticulin)

Decreased expression (100):
GAPDH, VIM, KRT17, TMSB10, HSP90B1, STC1, LMO7, FNDC3B, PABPC1, PTMA, RPS6, AKAP12, SPAG9, MORF4L2, FN1, LSAMP, CHD1, F3, EGR1, GOLGA4, SERPINE1, PARD3, POTEF, TPM4, FTL,
TJP1, IGF2BP2, ASPH, GPC6, TRIO, ADAMTS6, RPS16, S100A9, PITPNC1, PDE10A, MT2A, PRRC2C, RPL31, ITGB1, INHBA, SOD2, IFIT2, MUC16, EGFR, ANXA2, TTC17, DLG1, ARID2, RPL12, INPP4B,
RPL35A, FOXP1, NAMPT, HSPD1, ZMYM2, ATP2B1, RNF145, MAP7, NALF1, RBMS3, TM9SF3, GSK3B, PTBP3, SMURF1, BRWD1, ARHGEF12, ENO1, COL6A3, MAP3K20, ZBTB20, TXNRD1, LCORL, HP1BP3, BMPR2, NFAT5,
EXT1, CD55, NDRG1, AKAP13, ARF4, SMURF2, KTN1, MARK3, SBNO1, CYRIB, PAN3, UGCG, CCDC88A, GNAS, MED13, GATAD2B, MSN, SQSTM1, POLR2A, HNRNPU, ATRX, UAP1, CAMTA1, RORA, RPL19
